CPC019 A549 24H-BRD-K17773477-10.0
Homo sapiens, Enrichr library LINCS L1000 Chem Pert

Set type: genes differentially expressed after treatment with a drug or compound
Resource: https://clue.io/

Up-regulated or higher (96):
- ADAR (adenosine deaminase RNA specific)
- AGL (amylo-alpha-1,6-glucosidase and 4-alpha-glucanotransferase)
- AGPAT1 (1-acylglycerol-3-phosphate O-acyltransferase 1)
- AKAP13 (A-kinase anchoring protein 13)
- ANXA2P2 (annexin A2 pseudogene 2)
- ARHGEF18 (Rho/Rac guanine nucleotide exchange factor 18)
- ATP6V1C1 (ATPase H+ transporting V1 subunit C1)
- BACE2 (beta-secretase 2)
- BAG3 (BAG cochaperone 3)
- BMAL1 (basic helix-loop-helix ARNT like 1)
- BTBD3 (BTB domain containing 3)
- CACNB2 (calcium voltage-gated channel auxiliary subunit beta 2)
- CALY (calcyon neuron specific vesicular protein)
- CCHCR1 (coiled-coil alpha-helical rod protein 1)
- CDH3 (cadherin 3)
- CFLAR (CASP8 and FADD like apoptosis regulator)
- CHAC1 (ChaC glutathione specific gamma-glutamylcyclotransferase 1)
- COPS7B (COP9 signalosome subunit 7B)
- COPS8 (COP9 signalosome subunit 8)
- CRCT1 (cysteine rich C-terminal 1)
- CREBBP (CREB binding lysine acetyltransferase)
- CRYGA (crystallin gamma A)
- CTSZ (cathepsin Z)
- DBH (dopamine beta-hydroxylase)
- DBP (D-box binding PAR bZIP transcription factor)
- DICER1 (dicer 1, ribonuclease III)
- DLEC1 (DLEC1 cilia and flagella associated protein)
- DOCK6 (dedicator of cytokinesis 6)
- DPM3 (dolichyl-phosphate mannosyltransferase subunit 3, regulatory)
- EAPP (E2F associated phosphoprotein)
- EDA2R (ectodysplasin A2 receptor)
- EPHA3 (EPH receptor A3)
- ETF1 (eukaryotic translation termination factor 1)
- FERMT2 (FERM domain containing kindlin 2)
- FFAR2 (free fatty acid receptor 2)
- FRZB (frizzled related protein)
- FSD1 (fibronectin type III and SPRY domain containing 1)
- GCLC (glutamate-cysteine ligase catalytic subunit)
- GJB3 (gap junction protein beta 3)
- GRIN1 (glutamate ionotropic receptor NMDA type subunit 1)
- HEG1 (heart development protein with EGF like domains 1)
- HMOX1 (heme oxygenase 1)
- HUNK (hormonally up-regulated Neu-associated kinase)
- HUS1 (HUS1 checkpoint clamp component)
- IL17RC (interleukin 17 receptor C)
- IL22RA1 (interleukin 22 receptor subunit alpha 1)
- IMPDH1 (inosine monophosphate dehydrogenase 1)
- INO80B (INO80 complex subunit B)
- INPP1 (inositol polyphosphate-1-phosphatase)
- ITGA4 (integrin subunit alpha 4)
- KLHL9 (kelch like family member 9)
- LAMA2 (laminin subunit alpha 2)
- LDLRAP1 (low density lipoprotein receptor adaptor protein 1)
- LHCGR (luteinizing hormone/choriogonadotropin receptor)
- LSR (lipolysis stimulated lipoprotein receptor)
- MAPKAPK5 (MAPK activated protein kinase 5)
- MICALL1 (MICAL like 1)
- MPP3 (MAGUK p55 scaffold protein 3)
- MRPS16 (mitochondrial ribosomal protein S16)
- MTCL1 (microtubule crosslinking factor 1)
- NALF2 (NALCN channel auxiliary factor 2)
- NAV2 (neuron navigator 2)
- NPEPL1 (aminopeptidase like 1)
- NSUN6 (NOP2/Sun RNA methyltransferase 6)
- OSBPL7 (oxysterol binding protein like 7)
- PGRMC1 (progesterone receptor membrane component 1)
- PKLR (pyruvate kinase L/R)
- PLXNA1 (plexin A1)
- POLB (DNA polymerase beta)
- POLD4 (DNA polymerase delta 4, accessory subunit)
- PRB1 (proline rich protein BstNI subfamily 1)
- PREPL (prolyl endopeptidase like)
- PRKCI (protein kinase C iota)
- PSG1 (pregnancy specific beta-1-glycoprotein 1)
- PYGL (glycogen phosphorylase L)
- RAB4A (RAB4A, member RAS oncogene family)
- REEP4 (receptor accessory protein 4)
- RPA1 (replication protein A1)
- RPL18 (ribosomal protein L18)
- RREB1 (ras responsive element binding protein 1)
- RTN3 (reticulon 3)
- SOX11 (SRY-box transcription factor 11)
- SPSB3 (splA/ryanodine receptor domain and SOCS box containing 3)
- STK38 (serine/threonine kinase 38)
- STMN1 (stathmin 1)
- SYNRG (synergin gamma)
- TAOK2 (TAO kinase 2)
- TAX1BP1 (Tax1 binding protein 1)
- TCF12 (transcription factor 12)
- TCP10L3 (t-complex 10 like 3 (pseudogene))
- TSPAN6 (tetraspanin 6)
- VAMP1 (vesicle associated membrane protein 1)
- WNT7A (Wnt family member 7A)
- WSB2 (WD repeat and SOCS box containing 2)
- YIPF1 (Yip1 domain family member 1)
- ZNF148 (zinc finger protein 148)

Down-regulated or lower (23):
ATP6V1E1 GATA3 ZNF287 ABHD2 ART3 GABRA4 EPB41L1 APEH TDRD3 ADCY2 ATF4 RABGAP1 OLFML2B BTG3 GTF2E2 ANXA11 CLN5 CD93 HCG4B DCTN5 ITPK1 ISYNA1 ARHGAP26
